# CPC006 NCIH1836 6H-chaetocin-0.08

Organism: Homo sapiens
Source: Enrichr library LINCS L1000 Chem Pert
Set type: genes differentially expressed after treatment with a drug or compound
Resource: https://clue.io/

Up-regulated or higher (89):
GYG2, NQO2, SLC30A10, CDK17, BAZ2A, APEH, DTL, DERA, DICER1, CDK13, CASP6, SPINK2, EI24, ASIC2, CEP85, HRH1, ZNF443, ANKRD12, MELK, SYK, GOLGA2, ALDOB, ASB4, GSTM1, DIPK2B,
IL16, CACNA1I, AK2, DOCK9, P4HA2, CRIM1, JMJD7, NPHS1, ITGA5, AP1M2, CCNF, MPC2, RIMS2, KLHL21, CCND2, DLG5, FAM234B, ADRA1A, CLN3, CAPZA2, HEBP1, SKIC2, HAVCR1, NRG1, CASKIN2,
ITGA6, HSPH1, CDK10, MYLK, AP2B1, CRYZ, DLGAP4, ECEL1, EP300, PTK2B, ATP2B2, DTNA, SERPINA6, DCAF6, ANGPT2, ASCC3, TAF1A, CEP97, TMEM258, ANP32E, AMZ2, VIPAS39, CHRD, PRPF18, PCMT1,
BBS4, NREP, DHPS, TGFB2, OTOF, PHGDH, BAD, HSP90B1, ATP6V1F, ODR4, CLN5, NCK2, SMC1A, AOX1

Down-regulated or lower (78):
ADI1 ADRB3 ALX1 ANXA2P2 AP3S2 AREG ARHGAP35 ARHGEF18 ATP2A3 BCAP29 BEX4 BMP3 BRD4 CALU CCDC33 CCDC40 CDC14A CDC25B CDH4 CDK16 CGA COCH COL4A3 DCP1A DNAH17
DNAH6 DNAJC6 DPP3 DPT DYRK1B EIF4EBP1 EPHX2 ERG28 EYA2 F7 FAM149B1 FAM162A FGA FSTL3 GOLGA1 GPD2 HESX1 HOXB8 ID4 IGF1R IL22RA1 INO80B ISOC1 KCND2 KLHL11
KRT16 LMO4 LPCAT4 MFNG NMRK1 NOX4 NPR2 NR2E3 NRF1 OGDH OR10J1 OSBPL7 PDE4DIP PHC1 PTPRC PVR PYY RADX SPAG7 TAX1BP1 TBC1D9 ULK2 VCL YME1L1 YRDC
ZNF821 ZNF83 ZNF862
